# MAP2K1 knockdown 96h HEPG2

Organism: Homo sapiens
Source: Enrichr library L1000 Kinase and GPCR Perturbations
Set type: genes differentially expressed after knockdown, knockout, mutation or overexpression of the named gene
Resource: https://clue.io/

Up-regulated or higher (300):
ABCA4, ABCC5, ABCC9, ACAN, ACHE, ACOX3, ACSBG1, ACSM1, ACTR8, ADARB1, ADCY9, ADRA2C, AFG2B, AIP, ALOXE3, ARHGEF1, ARMC8, ARMC9, ASIC3, ATF5, ATG10, ATG3, ATP2B3, BCL2, BIN3-IT1,
BMP10, BMP3, BMPR2, BNIP1, BRAP, BRD7P3, BTBD7, BTN2A3P, BTRC, C11orf71, C22orf31, C6orf62, CADPS, CD28, CD4, CD6, CDC42BPA, CDK11A, CDK5R2, CDK5RAP3, CDSN, CEP152, CES1P1, CHAT, CHIA,
CHRND, CHST8, CLDN11, CLUL1, CMTR1, CNOT4, COASY, COPS2, CPLANE2, CROCC, CRTAC1, CRY2, CTNS, CTSD, DAB1, DAG1, DCAF13, DCAF4, DCTN1, DDO, DGKE, DGKQ, DHX58, DNAH2, DRC8,
DTNB, DVL3, EIF2AK2, ELAC1, ELK4, ELP6, ENOX2, EPB41L5, ERC2-IT1, ESS2, ETFB, ETV3, FAM131A, FBXO42, FBXW4P1, FGF23, FLT3, FOXH1, FOXL1, GABARAPL3, GCKR, GMPPB, GNL3LP1, GPATCH2, GPER1,
GPR39, GPSM3, GRIA3, GUK1, GYPE, HBBP1, HEATR6, HEMK1, HERC2P3, HEXA-AS1, HIF1A, HLCS, HTR7P1, IDUA, IFI35, IL36RN, INF2, INKA2, INTS15, IQSEC3, JAK3, KAT6B, KDM4A, KERA, KIR3DX1,
KLF17P1, KLHL18, KLHL28, KLHL35, KRT85, LENEP, LILRA1, LIMD1, LINC02249, LINC03124, LLPH, LOC100131532, LOC100134713, LOC100294145, LOC202181, LPAR4, LTB4R2, LY6G6E, MAP2, MBL1P, MED14, METTL2B, MIS12, MOGAT2, MON1B,
MON2, MR1, MRPL4, MRPS12, MST1L, MTCL2, MTF1, MX2, MYEF2, MYF5, MYNN, NAV3, NCOA3, NDUFAF5, NECTIN1, NEK1, NFRKB, NGLY1, NINJ1, NKX3-1, NOP14-AS1, NOS2, OCLM, OR7C1, OSGIN2,
P2RX2, P2RX3, P4HB, PDCD10, PDCD2, PDX1, PFKFB2, PHC3, PIGA, PIK3R4, PKNOX1, POM121, PPFIA3, PPP2R2B, PPT2, PRKX, PRLH, PRLR, PRPF18, PSG4, PSG7, PSMB9, PTGS2, PTK6, PVT1,
RAB26, RAB33B, REL, REPS1, RGS7, RHCE, RHD, RMND5B, RNF122, RNF139, RNF2, ROS1, RPL10, RPL37, RPS27, RPS6KB2, RREB1, SCN10A, SCTR, SDK2, SEC14L4, SEMA3D, SENP3, SERF2, SFRP5,
SH3BP2, SH3BP4, SHFL, SIKE1, SKIL, SLC24A1, SLC2A6, SLC33A1, SLC38A3, SLC6A5, SLCO1A2, SLIT3, SNAP23, SPATA31C2, SPIDR, SPTA1, SRR, SRSF10, ST3GAL4, SUPT7L, SUZ12P1, SYF2, SZRD1, TAAR5, TADA3,
TAF11, TBL1Y, TCAF1, TCFL5, TCHH, TEDAR, TEX13B, TEX41, TMC6, TMEM144, TMEM183A, TMEM238L, TNIP2, TNXB, TOX, TRADD, TRGV5, TSHZ2, TTLL3, TUSC2, TYK2, UBC, UCN, URB2, UTRN,
VPS11, VPS39, VWA7, WNT11, WNT8B, XCR1, XPNPEP3, YIF1B, YJU2B, ZBTB7A, ZC3H15, ZDHHC17, ZFPL1, ZNF136, ZNF224, ZNF280B, ZNF287, ZNF3, ZNF337, ZNF44, ZNF460, ZNF639, ZNF669, ZNF770, ZZEF1

Down-regulated or lower (300):
IGF1R, DHX57, DLGAP2, PRAMEF11, OR10H2, CEP41, GAS8-AS1, ZSWIM1, MAP2K3, JAG1, PES1, MPST, APAF1, HOXD10, MYO7B, PDHA2, UBE2A, SOX15, UPF1, CPNE6, ALX3, MIA2, HOXB8, RRP1, KRT37,
IFNA6, S100A13, KRT84, OSBPL10, IKBKE, ACVR1B, ADAM22, ZCCHC4, MBTPS2, IL36R, CAMSAP1, KRT36, PRM2, TLL2, SLC22A17, DARS2, CCDC33, CASR, ACOT11, PRR3, OR1F2P, SSX7, ANP32CP, PCDHB13, SYN2,
NAA35, OXCT2, CHRM2, HAP1, GNA11, BUB1, ARR3, ZNF395, NRF1, VPS26C, EFCAB6, PDCL, B4GALT6, HIPK3, SCN1B, H3C1, CYLC2, CCDC30, GRIK5, ZNF16, WDR74, GPR45, MRC2, CDY1, ID2B,
ATP1A2, OR2S2, PRKAA2, MIER2, DMAC2, BTNL3, TNFRSF10D, FAM204A, CAMK2N1, BRCC3, ACKR5, NAGLU, BCL9, ACOT9, GDF5, ATP9B, ARL4D, CLDN16, HLA-DRB1, TRIM3, PRDM16, BACH1, C14orf93, PCDHB11, GFM1,
PRKN, DSTNP2, NKX2-5, OTUD7B, OR5I1, PIGO, ZNF821, GDF9, DYNC1I2, KLF8, AURKC, B3GNT4, DLGAP1, ADAM18, KIR2DS5, OR2F2, ZNF506, ZSCAN12, KCNJ10, CHRNG, ERCC8, APBB1, FUT2, JPH2, PCDHGA9,
NLE1, TEX10, OXT, MYCN, KCTD9, CDH9, GYS1, HOXB9, LUC7L2, IGH, TBX19, CEP131, ARSB, CBL, LOC100130331, PMAIP1, HADHB, HOXD11, GLRX3, ANKRD40CL, KCNJ14, ANKRD34C, CATSPERZ, SCAF11, TBKBP1,
GP1BB, COX10, SNTA1, ABCC10, INPP5E, CNGB3, RRH, ZFP37, KIFC3, AKAP3, RRP9, SMARCC2, LDHAL6B, FBXO40, HLA-DRB6, AFF2, AFF4, VCX2, FAM224A, KIR2DL5A, TGFBR1, QPCTL, SOX30, TRPC3, HNF4G,
TUT4, FOXE3, HOXD3, LUZP2, F2RL2, EXOSC2, FAH, GPKOW, SLC26A1, MYO9A, MED27, BAZ2A, PACC1, POLR1E, MMS19, LATS1, FAM66D, GPR31, PTTG2, ATF6B, VPS33A, BAIAP2L2, MTO1, THTPA, PAPPA2,
TRPM6, ITGB5, PIWIL2, NACA2, ACSBG2, VPS35L, BTG4, ZNF518A, INHBA, LRRC14, MAN1B1, FAT1, SLC8A1, DLL3, ALLC, TFCP2, LOC100130741, PRRC2B, SEMA4F, ZBTB7B, FMO6P, GJC1, PDK2, RUNX2, INPP1,
LINC01587, ACTL7B, MKS1, RNF128, PRDM5, COX8A, REX1BD, VENTXP1, PRDM8, PKD2L1, NUDT21, MTMR8, NMRK2, GOSR1, ELP1, NUFIP1, RGS6, CRCP, NLGN1, OLAH, ABCB11, PEX5, DDX28, CPNE7, INCENP,
PAX9, ZNF37BP, ZBP1, B3GALT1, MASP2, KIR2DS1, SLC25A30, PSPN, IER3, DNAJB12, ZNF492, FARSA, H2AC4, NCR2, MCM3AP, MDM2, POLRMT, REXO4, ZNF484, AMN, NCBP1, PPP1R3A, SLC5A12, PRKAG2, RCE1,
SSTR1, GPR12, ALKBH1, CUL4A, SAMD4A, SIGLEC7, SPINT3, MBD3, SGTA, SS18, GPR107, PRO2964, SHBG, TRIM46, CYLC1, CTAGE11P, TBCD, PHF2, VAT1, PRY, DOLPP1, PPP2CB, TRAPPC9, SPATA6L, MPP3
